# Dideoxycytidine-1200 mg/kg in CMC-Rat-Liver-5d

Organism: Rattus norvegicus
Source: Enrichr library DrugMatrix
Set type: genes differentially expressed in rat or human cells and tissues after a compound
Resource: https://ntp.niehs.nih.gov/drugmatrix/

Up-regulated or higher (253):
A2m, Aadat, Abca8a, Abcb11, Ace, Acsl4, Adh1c, Adora3, Adss2, Agxt2, Aifm1, Akap4, Akr1d1, Alb, Aldh6a1, Apcs, Apoa5, Apoc1, Arl8b, Tat, Atp1b1, Atp5f1c, Atp5mc2, Atp5mc3, Atp6ap2,
Atp6v1c1, Avpr1a, Bach1, Banf1, Btg2, C1qbp, C5l1, Ca3, Cd302, Cdc42ep4, Cdo1, Chst10, Cideb, Cisd1, Cldn3, Clpx, Clu, Cops9, Cox19, Cp, Cpeb4, Cpne3, Cpt1a, Csde1, Cth,
Ctsl, Cul3, Cxcl1, Cyb5a, Cyp1a2, Cyp2e1, Cyp51, Cyp7a1, Dapk1, Degs1, Dhrs1, Dlc1, Uox, Dsp, Ece1, Eef1b2, Eif2s1, Eif5, Emc3, Enc1, Enpp3, Ephx2, Ethe1, Ets2, F5,
Fcf1, Fetub, Fgf2, Fh, Fmo1, Fmo3, Fmo5, Foxa3, G6pc1, Gadd45a, Gc, Gdf15, Ghdc, Gldc, Glul, Glyatl2, Gnb1, Gnmt, Gsta2, Gstt3, Gys2, Hacl1, Herpud1, HIAT1, Hmga2,
Hmgcr, Hmox1, Hnrnpk, Hprt1, Hrg, Hsd17b2, Hsd17b6, HSD3B, Icam1, Il6r, Inhbe, Itih3, Itih4, Ivd, Ivns1abp, Kat2b, Klf9, Kmo, Larp4b, LOC120102456, LOC679725, Lurap1l, Mag, Map2k5, Mapk6,
Mat1a, Med1, Mfsd2a, Mgat3, Mgst1, Minpp1, Mmp2, Mrps31, Mrps5, Msmo1, Mtarc1, Mtarc2, Mtch2, Mtmr7, Myo1b, Ndufa3, Ndufa5, Ndufb11, Nedd4, Nipsnap1, Nit1, Nlgn2, Nptxr, Nr1h4, Nr3c1,
Nrbp2, Nupr1, Olig1, Orm1, Pabir1, Pah, Papss2, Pbld1, Pck1, Pecr, Pfkfb1, Pigr, Pkp2, Plpp3, Pnpla2, Polg2, Polr2i, Ppp1r3c, Ppp4r3a, Prkar2a, Proc, Prodh2, Psme4, Pts, Pxmp2,
Pxmp4, Pyroxd2, Rab29, Rai14, Rapgef4, Rapgef5, Rbbp7, Rcl1, Rdh16, Retreg1, RGD1561181, RGD1564906, RGD1565889, Rmnd5a, Rnase4, Rpl39, Rpl6, Rps3a, Rraga, Sar1b, Sc5d, Scn4a, Scp2, Sds, Selenoi,
Selenop, Serpina3n, Serpind1, Serping1, Sert1, Slc10a1, Slc17a5, Slc19a2, Slc22a18, Slc25a25, Slc2a2, Slc38a2, Slc38a4, Slc6a12, Slc7a9, Snw1, Snx5, Spcs3, Sqor, Srsf5, Stat3, Stmp1, Dst, Sumo3, Tacr1,
Taldo1, Tmed10, Tmem176a, Tmt1a, Tnf, Tns1, Tollip, Tomm22, Top1, Tpt1, Trappc1, Tsc22d1, Txn1, Txnip, Ube2b, Ugdh, Ugp2, UGT1A6, Upb1, Vmp1, Vps51, Wbp2, Wdr83os, Ywhag, Zeb1,
Zfand6, Zfp354a, Zfp36

Down-regulated or lower (347):
Abcc6, Acaa1b, Acaa2, Acadm, Acads, Acadvl, Acat1, Acly, Acox1, Acsl1, Acsl3, Acy1, Adipor2, Agpat2, Akap17a, Akr1a1, Akr1c14, Akr7a3, Alad, Aldh3a2, Anapc5, Ankrd13c, Apoa1, Apoa2, Apoe,
Arap1, Arf5, Arhgef19, Arl6ip5, Asgr1, Atp5f1a, Atp5f1d, Atp5mc1, Atp5pb, Atp6v1f, Bkgd, Bmp1, Bola1, Bsg, C1qa, C1qc, C4bpa, C4bpb, Camk1, Canx, Cavin3, Ccl6, Cebpa, Cela1, Cept1,
Ces1c, Ces1e, Cfi, Chchd3, Chkb, Clec4f, Clns1a, Clta, Cmpk1, Comt, Cope, Cops6, Cox5a, Cox7b, Cpt2, Creg1, Creld2, Crot, Crym, Csad, Csrp1, Ctbp1, Ctsc, Cyp2a2, Cyp2c11,
Cyp2c22, Cyp2c6, Cyp3a18, Cyp3a23-3a1, Cyp4f6, Dab2ip, Dcxr, Decr1, Depp1, Dio1, Dnajc3, Dohh, Dpys, Dstn, Dynll2, Ebpl, Echdc2, Eci3, Eef2, Ehhadh, Ei24, Emc10, Ephx1, Erlin1, Erp29,
Etfb, Exosc4, Fabp1, Fads1, Fahd1, Fahd2a, Fam162a, Fgb, Fkbp11, Ftcd, G0s2, Gamt, Gckr, Gclc, Gclm, Gjb1, Glod5, Gnpnat1, Grhpr, Grpel1, Gstm1, Gsta3, Hadhb, Hao2, Hikeshi, Hmgb1,
Hp, Hp1bp3, Hsd17b10, Hsd3b7, Hspa5, Hspa8, Hspb8, Hspe1, Ibsp, Inpp5b, Irak1, Isoc2b, Itpa, Kank1, Kdelr1, Kdelr2, Pnp, Lactb2, Lamtor2, Lcat, Ldha, Ldhal1, LOC100910973, LOC120101643, LOC685548,
Macrod1, Macroh2a1, Mal2, Manf, Maob, Mbl1, Mdh2, Mfn2, Mgat4b, Mgmt, Mif, Mlycd, Mogs, Mpc1, Mpnd, Mpst, Mrpl18, Mrpl27, Mrpl28, Mrps23, Mrps35, Msrb1, Mst1, Mxd4, Myh9,
Ndfip1, Ndufb10, Ndufb5, Ndufb8, Ndufv2, Nedd8, Nfe2l2, Ninj1, Nit2, Nme2, Nnt, Nomo1, Notch2, Nqo1, Nr1h3, Nr2f6, Nrep, Nsdhl, Nubp1, Oaf, Oas1k, Osgin1, P4hb, Pcyt2, Pdcd6ip,
Pdia3, Pdia4, Pemt, Pfdn5, Pgk1, Pgls, Pgrmc1, Pgrmc2, Phb2, Phlda3, Plbd2, Plg, Pmvk, Pnrc1, Pon1, Pon2, Pop5, Ppa1, Prdx1, Prdx2, Prdx4, Prph, Psma5, Psma6, Psmb4,
Psmb7, Psmc4, Psmd5, Psmd6, Rab5if, Rack1, Rad23b, Raly, Ran, Ranbp1, Rb1, Rbis, Rbp1, Rcbtb2, Reep6, Retsat, RGD1309362, RGD1565157, Rida, Rnaset2, Rnls, Rpl10, Rpl10a, Rpl12, Rpl23,
Rpl29, Rpl32, Rps10, Rps11, Rps15, Rps17, Rps19, Rps20, Rps6, Rps8, Rpsa, Samm50, Sccpdh, Sdf2l1, Sdf4, Sec11c, Selenbp1, Selenof, Selenow, Sephs2, Serp1, Serpina10, Serpina11, Serpina3c, Serpina3m,
Shfl, Shmt2, Sigmar1, Slc22a1, Slc22a7, Slc25a20, Slc25a30, Slc27a2, Slc34a2, Slc6a13, Smad5, Smpd1, Snrnp25, Snrpel1, Snx3, Sod1, Sod2, Sparc, Spp2, Ssna1, Ssr2, Stac3, Stard10, Stmn1, Stt3b,
Sub1, Suclg1, Sult1a1, SULT1C1, Sult1e1, Sult2a1, Swi5, Tagln2, Tardbp, Tars1, Tbca, Tfrc, Tgm2, Tgoln2, Timm13, Tmbim6, Tmed2, Tmed9, Tmem14c, Tmem150a, Tmem183a, Tmem205, Tmem97, Tprg1l, Tram1,
Trir, Tsku, Tst, Ttc13, Ttn, Tuba1b, Tubb4b, Txndc12, Txndc15, Ubqln1, Ugt2b15, Uqcrh, Urod, Use1, Vkorc1, Vtn, Wbp1l, Ybx1, Ybx3, Zfp36l1, Znrf1
